AD-20-AA40_0.01uM
Homo sapiens, Harmonizome dataset NIBR DRUG-seq U2OS MoA Box Gene Expression Profiles

Dose=0.01uM, Cdc2-like kinase inhibitor, CDC-like kinase-1 inhibitors targeting CLK1, CLK2, CLK4 (Novartis, 1893668)

Link: https://pubchem.ncbi.nlm.nih.gov/compound/1893668
Set type: drug perturbation
Association: gene-drug perturbation associations by differential expression of gene following drug perturbation
Measurement: gene expression by RNA-seq

Increased expression (1):
VIM

Decreased expression (2):
- RPL32 (ribosomal protein L32)
- WRAP73 (WD repeat containing, antisense to TP73)
